# RTP5

Organism: Homo sapiens
Source: Harmonizome dataset LINCS L1000 CMAP CRISPR Knockout Consensus Signatures
Set type: gene perturbation
Association: gene-gene associations by differential expression of gene A following perturbation of gene B
Measurement: gene expression by L1000 assay

receptor transporter protein 5 (putative) (NCBI Entrez Gene Database, 285093)

Increased expression (250):
MAP7, CA2, SGK1, S100A10, TFF1, TACSTD2, KLK6, SLC1A1, KLK10, S100A7, ANO10, SCD, APOLD1, PUF60, COQ8A, ATF3, TM4SF1, KRT14, PMP2, NEBL, KLF6, FABP7, PDZK1, NRCAM, GALNT3,
KCNJ16, TFRC, RALB, PI3, SPRR3, WWC1, GAB2, HSPA1A, ABLIM1, HSP90AA1, SPINT2, SPATS2L, CXCL12, ITM2C, ACAA1, GOLT1B, RCAN1, CDH1, AKR1C3, TXN, TRIM29, BMP7, SPINK2, BAALC, CXCL5,
CCNA2, ESRP1, AMDHD2, LGALS4, FCGBP, HTATIP2, SLC2A5, FGF1, VNN1, ARPP19, PPA1, KRT20, SLC31A2, KRT7, KCNJ15, NTRK2, GATM, BGN, MAL, MBOAT7, DNAJC12, PTBP3, AKR1B10, MGLL, XBP1,
PLP1, ATG3, NMD3, PALS1, CLTB, TFDP1, CRYAB, AZIN1, RBM47, DNAJC6, FA2H, FOSL2, RBKS, ANXA1, TCP1, MARCKS, EPCAM, MARCHF5, PGAM1, LXN, EEIG1, ABCG2, IFRD2, CA12, WAC,
AREG, RIDA, LRP4, SPRR2B, FYN, RHCG, MRPS16, MGAM, IGF1R, FLT3, ATP5F1C, SLC27A2, H2AC6, TPD52L1, KRT6B, GJA1, KBTBD11, PLIN2, TPBG, HOXB7, SERPINB4, OMG, CEP55, RNF128, CXADR,
KLK7, SEPTIN4, IGFBP4, CDH17, PAQR6, DSG3, ABHD5, DSP, CTNND2, CHMP2B, SGPP1, SERPINB5, RAB25, PDCD4, NOLC1, PPIF, FASTKD5, DSG1, DHRS2, TRIP6, ANXA13, ADD3, TRAM1, GDI2, TM9SF3,
TCN1, DDX21, TMEM176A, EAF2, RND3, HERPUD1, PERP, GFAP, ASPA, ZBED2, PITX3, SEPTIN8, ADGRG6, GRIA2, BHLHE41, SPINK4, S100P, CLIC5, PFKFB3, DTX4, LAMP5, HEPH, PELI1, GRAMD1C, SELENOT,
PODXL, USH1C, PFKP, ID4, PLCE1, FAM107A, POLG2, PLGRKT, PDZK1IP1, MALL, AQP3, KRT6A, SCD5, CALB1, LAMC2, PDE4B, HEY1, MYOF, AOC1, SPRR1A, CBX1, HSPB8, ME2, RBM34, TFF3,
RMDN1, SMC2, SASH1, FZD7, ZNF165, ID3, CALML3, F2RL1, PLSCR4, INHBB, SLC39A4, CUTC, GHITM, RARRES1, ELF3, EVI2A, COL5A2, KPNA4, PRPF4, SORBS3, DNAJB4, HSPD1, COX5A, BCAS1, S100A14,
HNRNPDL, FARP1, ARL14, PBLD, RAB5A, NBN, ERMP1, HNRNPF, CTSV, TM4SF4, MYO1C, DAB2, ASPH, ACSBG1, CASP7, ACLY, QKI, NDFIP1, B4GALT4, MRPL18, WIPI1, ACSF2, BAG3, PDIA6, FRAT2

Decreased expression (249):
GAPDH USP7 ADH1B SERPINF1 NIBAN1 AKAP12 DPYD IFITM3 IL7R NUPR1 CNN3 TOX3 IFITM1 TMEM158 MGP ROBO1 STK39 DNMT3A BST2 PRDX2 FBLN1 CDC20 SELENBP1 CD40 TMSB15A
COG7 GIMAP6 ALDH1A2 RARRES2 DNAJA3 CHRDL1 MYH11 IFITM2 PLBD1 COL4A5 TMX4 SLC6A8 CDK13 ENC1 IDO1 NVL NEFH GSDME TXNIP ACTG2 CCN5 SFTPD PTGIS C4BPA FRZB
CLU CD52 HP PEG10 MMP9 SERPIND1 APOBEC3G GSTT1 DEGS1 LAMA4 PLN KLHDC10 GSAP PDE4A ITPR3 ZNF91 CAV1 DCN IGF2BP3 GFOD3P TFAP2A GANAB MFAP4 TFR2 CROCCP2
EIF5A CRYM AOC3 NBEA DEPP1 ALDH1A3 TBL1X ECHDC2 PRKACB LPAR6 LGR5 SSBP2 ARHGEF12 BAD PGC CLGN ENO2 PRMT1 LTBP1 NFIC CDK14 AKR1B1 CCL5 GARS1 METTL22
PDPK1 IFI44L XAF1 UXT STEAP3 TMC5 TPSAB1 RSBN1 NID1 ST6GAL1 CKAP4 OSMR IGFBP1 PDLIM7 CES1 HSD17B6 GPNMB CPB2 MOXD1 FCGR2B PAX5 DES IFI6 IGFBP2 CHI3L1
CCDC69 IKZF1 PRKAR2B PPP3CB CITED2 SSPN CXCL13 KLK3 MCOLN1 IGFBP6 SCGB1A1 EDNRA GTF3C1 DCXR BRD4 AMBP CHST2 CAPZB EFNB2 NFAT5 RBM3 TUBA1A LRRC17 SNRNP40 CNN1
LRRC47 TIPRL PTK7 C1R PACSIN3 MFF DEFA4 MDK TRAPPC3 IGLL1 ACOX2 THBS1 TSPAN9 ITGA8 PRKCB SLIT2 OLFM1 TRIB2 KANK2 GPX1 APOC2 NXN WASL GNA11 CACNA2D2
RSL1D1 ALB DCAF16 LITAF CCL20 EFEMP1 CP HIRA TIMP3 NUCKS1 RTN1 VPREB3 CEBPA PACSIN2 ZCCHC2 NUAK1 FTH1 PTN PPP1R1A SFTPB ABCA1 JCHAIN BRD2 GZMA PDLIM3
SOCS2 ASPN GZMH NMT2 AKR7A2 GNG11 EIF2AK3 PPL MAOA SFTPC NFATC3 MRPL20 SERPING1 HNRNPL POLR2J GPC3 TRA2A BSG XCL1 NCKAP1L AEBP1 HEATR1 ASGR2 PDIA3 PIK3R1
SLC44A4 FKBP1B SLC7A8 ARID4A KCNK3 ATP10D ATP6V0C AGO3 CYP4B1 EMP3 RBFOX2 WFDC2 SDC2 HNMT C7 STK26 ZNF264 TIMP1 FOXO1 RERE CSRP3 LTBP4 ADGRL2 HMGN2

Link: https://ncbi.nlm.nih.gov/gene/285093
